Gene set: Ivabradine
Species: Homo sapiens
Database: Harmonizome dataset DeepCoverMOA Drug Mechanisms of Action
Link: https://pubchem.ncbi.nlm.nih.gov/compound/132999
Set type: drug perturbation
Association: gene-small molecule associations by differential expression of gene following small molecule perturbation
Measurement: protein expression by mass spectrometry

High expression (99):
- SPTBN5 (spectrin beta, non-erythrocytic 5)
- PIP (prolactin induced protein)
- PER2 (period circadian regulator 2)
- ITGA7 (integrin subunit alpha 7)
- KCTD12 (potassium channel tetramerization domain containing 12)
- DNASE1L1 (deoxyribonuclease 1 like 1)
- SEMA3A (semaphorin 3A)
- FBXO31 (F-box protein 31)
- MZT2B (mitotic spindle organizing protein 2B)
- RGS20 (regulator of G protein signaling 20)
- ATXN1L (ataxin 1 like)
- RHBDF1 (rhomboid 5 homolog 1)
- DENND4A (DENN domain containing 4A)
- SNRPF (small nuclear ribonucleoprotein polypeptide F)
- FBXO28 (F-box protein 28)
- USP53 (ubiquitin specific peptidase 53)
- CSTPP1 (centriolar satellite-associated tubulin polyglutamylase complex regulator 1)
- RAB27B (RAB27B, member RAS oncogene family)
- PDZD11 (PDZ domain containing 11)
- AKNA (AT-hook transcription factor)
- WASHC3 (WASH complex subunit 3)
- SH3RF2 (SH3 domain containing ring finger 2)
- RPP25 (ribonuclease P/MRP subunit p25)
- EID2 (EP300 interacting inhibitor of differentiation 2)
- E2F2 (E2F transcription factor 2)
- SLC39A8 (solute carrier family 39 member 8)
- CHST3 (carbohydrate sulfotransferase 3)
- TBC1D14 (TBC1 domain family member 14)
- H2AC18 (H2A clustered histone 18)
- TJP1 (tight junction protein 1)
- UROS (uroporphyrinogen III synthase)
- PIM1 (Pim-1 proto-oncogene, serine/threonine kinase)
- WDR90 (WD repeat domain 90)
- FOXO1 (forkhead box O1)
- GINM1 (glycosylated integral membrane protein 1)
- NAT1 (N-acetyltransferase 1)
- ROS1 (ROS proto-oncogene 1, receptor tyrosine kinase)
- ZNF316 (zinc finger protein 316)
- ZNF888 (zinc finger protein 888)
- CEP44 (centrosomal protein 44)
- NOTCH3 (notch receptor 3)
- PIK3C2B (phosphatidylinositol-4-phosphate 3-kinase catalytic subunit type 2 beta)
- CRISPLD2 (cysteine rich secretory protein LCCL domain containing 2)
- MNX1 (motor neuron and pancreas homeobox 1)
- GKAP1 (G kinase anchoring protein 1)
- DCAF12 (DDB1 and CUL4 associated factor 12)
- FZD1 (frizzled class receptor 1)
- ZC3HAV1 (zinc finger CCCH-type containing, antiviral 1)
- ZNF440 (zinc finger protein 440)
- AMOT (angiomotin)
- DENND11 (DENN domain containing 11)
- SNX29 (sorting nexin 29)
- CDX2 (caudal type homeobox 2)
- ZRSR2 (zinc finger CCCH-type, RNA binding motif and serine/arginine rich 2)
- MPZL2 (myelin protein zero like 2)
- TOMM7 (translocase of outer mitochondrial membrane 7)
- EIF5A2 (eukaryotic translation initiation factor 5A2)
- WBP4 (WW domain binding protein 4)
- MIPOL1 (mirror-image polydactyly 1)
- LRP6 (LDL receptor related protein 6)
- SEZ6L2 (seizure related 6 homolog like 2)
- STARD10 (StAR related lipid transfer domain containing 10)
- PALB2 (partner and localizer of BRCA2)
- RNF168 (ring finger protein 168)
- FAM133A (family with sequence similarity 133 member A)
- METTL6 (methyltransferase 6, tRNA N3-cytidine)
- ZC3H12C (zinc finger CCCH-type containing 12C)
- PPP1R14C (protein phosphatase 1 regulatory inhibitor subunit 14C)
- ZNF564 (zinc finger protein 564)
- GNB5 (G protein subunit beta 5)
- SLC11A2 (solute carrier family 11 member 2)
- ZFHX2 (zinc finger homeobox 2)
- GABARAPL2 (GABA type A receptor associated protein like 2)
- TTYH2 (tweety family member 2)
- RNF115 (ring finger protein 115)
- SEPTIN4 (septin 4)
- CPD (carboxypeptidase D)
- ZNF654 (zinc finger protein 654)
- SPPL2A (signal peptide peptidase like 2A)
- DPP4 (dipeptidyl peptidase 4)
- GCH1 (GTP cyclohydrolase 1)
- RNF8 (ring finger protein 8)
- CMC4 (C-X9-C motif containing 4)
- HIVEP1 (HIVEP zinc finger 1)
- ZNF394 (zinc finger protein 394)
- TMEM120A (transmembrane protein 120A)
- TEAD3 (TEA domain transcription factor 3)
- BLOC1S3 (biogenesis of lysosomal organelles complex 1 subunit 3)
- LMCD1 (LIM and cysteine rich domains 1)
- CR2 (complement C3d receptor 2)
- CYB5D2 (cytochrome b5 domain containing 2)
- LIN37 (lin-37 DREAM MuvB core complex component)
- HBA1 (hemoglobin subunit alpha 1)
- CBR1 (carbonyl reductase 1)
- MIMS1 (mitochondrial inner membrane structural 1)
- LYRM1 (LYR motif containing 1)
- GALNT11 (polypeptide N-acetylgalactosaminyltransferase 11)
- GSE1 (Gse1 coiled-coil protein)
- BBS1 (Bardet-Biedl syndrome 1)

Low expression (100):
N4BP3, DNAH5, KMT2B, NALCN, VGF, RWDD3, ALPK1, FBXO10, SGSH, NFE2L2, SYNGAP1, FAAH2, HOMEZ, RAB11FIP4, ABCC3, TEN1, ABCB4, ZFP36, ZNF76, FN1, TMOD1, GALNT13, POFUT3, RNASEH1, DNAH6,
CCDC85B, DOLK, MYNN, OSBPL1A, PLEKHG5, TIMM10B, BTBD3, NRP1, SAMD12, SLC39A4, FJX1, NTSR1, DIPK1B, ZDHHC8, CBX7, TSPYL2, RPAIN, DEF8, HCFC2, APLF, SMAD1, ARL6IP6, ARHGEF40, MCRIP1, ING5,
KIF27, LMLN, MAGEF1, MSL3B, TTLL4, HEMK1, RNF135, TDRD9, SUSD1, AHI1, GK5, GTF2A1, TNFRSF12A, OSTM1, TSNARE1, SASH1, CYP1A1, TMEM231, ZNRF1, TMEM41B, STARD13, AZGP1, ZNF655, SAXO6, ATP8B1,
KIAA1958, TOX2, EEF1AKMT1, TNFRSF10A, PDE9A, C15orf40, OPHN1, NFYB, TSPYL4, ARL4A, C18orf32, ATG2B, CDC26, TWSG1, PEMT, MTSS1, S100A10, ETNK2, CENPI, MIDN, TNNC2, CCDC66, ELK4, BMAL1, FBXO34
